Organism: Homo sapiens
Source: Harmonizome dataset DeepCoverMOA Drug Mechanisms of Action
Set type: drug perturbation
Association: gene-small molecule associations by differential expression of gene following small molecule perturbation
Measurement: protein expression by mass spectrometry

High expression (98):
- LAMC2 (laminin subunit gamma 2)
- UPP1 (uridine phosphorylase 1)
- PLAUR (plasminogen activator, urokinase receptor)
- LAMB3 (laminin subunit beta 3)
- FAM110C (family with sequence similarity 110 member C)
- PLAU (plasminogen activator, urokinase)
- NRP1 (neuropilin 1)
- ISG20 (interferon stimulated exonuclease gene 20)
- DUSP5 (dual specificity phosphatase 5)
- TACSTD2 (tumor associated calcium signal transducer 2)
- ICAM1 (intercellular adhesion molecule 1)
- ABHD2 (abhydrolase domain containing 2, acylglycerol lipase)
- MCL1 (MCL1 apoptosis regulator, BCL2 family member)
- SMC1B (structural maintenance of chromosomes 1B)
- ITGA2 (integrin subunit alpha 2)
- NAV2 (neuron navigator 2)
- FGD6 (FYVE, RhoGEF and PH domain containing 6)
- MYL11 (myosin light chain 11)
- NAV3 (neuron navigator 3)
- SERPINB1 (serpin family B member 1)
- NFKB2 (nuclear factor kappa B subunit 2)
- SERPINB8 (serpin family B member 8)
- OASL (2'-5'-oligoadenylate synthetase like)
- JUNB (JunB proto-oncogene, AP-1 transcription factor subunit)
- ARG2 (arginase 2)
- APOBEC3B (apolipoprotein B mRNA editing enzyme catalytic subunit 3B)
- MGLL (monoglyceride lipase)
- ZFP36L1 (ZFP36 like 1 zinc finger CCCH-type)
- CASP4 (caspase 4)
- ERRFI1 (ERBB receptor feedback inhibitor 1)
- FOSL1 (FOS like 1, AP-1 transcription factor subunit)
- AGPAT4 (1-acylglycerol-3-phosphate O-acyltransferase 4)
- NDRG1 (N-myc downstream regulated 1)
- TRIM9 (tripartite motif containing 9)
- APOB (apolipoprotein B)
- BCAR3 (BCAR3 adaptor protein, NSP family member)
- CD59 (CD59 molecule (CD59 blood group))
- SLFN5 (schlafen family member 5)
- CORO2B (coronin 2B)
- SDR16C5 (short chain dehydrogenase/reductase family 16C member 5)
- PARP8 (poly(ADP-ribose) polymerase family member 8)
- PLEKHN1 (pleckstrin homology domain containing N1)
- IFIH1 (interferon induced with helicase C domain 1)
- ABHD3 (abhydrolase domain containing 3, phospholipase)
- CTSL (cathepsin L)
- SESN2 (sestrin 2)
- PLEK2 (pleckstrin 2)
- HMOX1 (heme oxygenase 1)
- S100A16 (S100 calcium binding protein A16)
- OPTN (optineurin)
- DGKD (diacylglycerol kinase delta)
- S100A3 (S100 calcium binding protein A3)
- JUN (Jun proto-oncogene, AP-1 transcription factor subunit)
- SEMA7A (semaphorin 7A (JohnMiltonHagen blood group))
- MICAL2 (microtubule associated monooxygenase, calponin and LIM domain containing 2)
- NAGS (N-acetylglutamate synthase)
- PRKCH (protein kinase C eta)
- S100A11 (S100 calcium binding protein A11)
- NT5E (5'-nucleotidase ecto)
- CD274 (CD274 molecule)
- DUSP4 (dual specificity phosphatase 4)
- SPRY4 (sprouty RTK signaling antagonist 4)
- CDKN1A (cyclin dependent kinase inhibitor 1A)
- S100A14 (S100 calcium binding protein A14)
- TIMP1 (TIMP metallopeptidase inhibitor 1)
- RIGI (RNA sensor RIG-I)
- PTK6 (protein tyrosine kinase 6)
- ANTXR2 (ANTXR cell adhesion molecule 2)
- RELB (RELB proto-oncogene, NF-kB subunit)
- ITPKC (inositol-trisphosphate 3-kinase C)
- DKK1 (dickkopf Wnt signaling pathway inhibitor 1)
- B3GNT3 (UDP-GlcNAc:betaGal beta-1,3-N-acetylglucosaminyltransferase 3)
- PAH (phenylalanine hydroxylase)
- CYP4F11 (cytochrome P450 family 4 subfamily F member 11)
- SMTN (smoothelin)
- FBLIM1 (filamin binding LIM protein 1)
- HIVEP2 (HIVEP zinc finger 2)
- PITPNC1 (phosphatidylinositol transfer protein cytoplasmic 1)
- GTPBP2 (GTP binding protein 2)
- RAC2 (Rac family small GTPase 2)
- ABTB2 (ankyrin repeat and BTB domain containing 2)
- MAFK (MAF bZIP transcription factor K)
- NFIL3 (nuclear factor, interleukin 3 regulated)
- SERPINB9 (serpin family B member 9)
- FOSB (FosB proto-oncogene, AP-1 transcription factor subunit)
- NIBAN1 (niban apoptosis regulator 1)
- MYH15 (myosin heavy chain 15)
- TNFRSF6B (TNF receptor superfamily member 6b)
- LRRFIP1 (LRR binding FLII interacting protein 1)
- PKHD1L1 (PKHD1 like 1)
- TAPBP (TAP binding protein)
- CD55 (CD55 molecule (Cromer blood group))
- GEM (GTP binding protein overexpressed in skeletal muscle)
- PDE2A (phosphodiesterase 2A)
- DDIT4 (DNA damage inducible transcript 4)
- HELZ2 (helicase with zinc finger 2)
- RFTN1 (raftlin, lipid raft linker 1)
- INAVA (innate immunity activator)

Low expression (98):
NALCN SEPTIN4 SLC26A11 TEN1 ALPK3 SLC1A3 PRKCG CROCC2 PRKCA PCTP RHOBTB3 PEG10 PCLAF TYMS GCAT RTN4RL2 CYP1A1 RAD51AP1 FRMD6 PRKCB PTTG1 SLC35A5 LTBP1 ABCC2 MRFAP1
ELFN1 CCDC138 TP73 IL17RB PRKCD SCARA3 LZTS1 KITLG FUNDC2 BMP4 EEIG2 SKP2 ART5 WNT16 SORT1 CEP55 TNS3 TRIM68 SNTB1 ANTXR1 MELK RAB26 N4BP1 CTSV RHPN2
CCNB2 TK1 NMU SLC71A2 B4GAT1 MPP1 HELLS CDC25B TESC RNF4 LDB1 ADGRG1 EPHA4 AJUBA ARSK DHRS2 UBE2T KIF18A ZWINT PIMREG SET PARPBP SLC43A3 GMNN SEMA6B
CKM FAM111B VSIR CCNB1 DENND5B ZNF714 TCF19 CNTLN CDON TRIM62 CASP2 HOXB8 CEP72 CYP24A1 PDE7A SLC2A1 GATA2 CYB561 RAD54B G2E3 ALDH3B1 HKDC1 BRIP1

Gene list: TPPB
Link: https://pubchem.ncbi.nlm.nih.gov/compound/9935767
